Organism: Homo sapiens
Source: Enrichr library LINCS L1000 Chem Pert
Set type: genes differentially expressed after treatment with a drug or compound
Resource: https://clue.io/

Up-regulated or higher (232):
ACKR4, BCL7C, GAPVD1, COL1A1, EED, ADAMTS7, ATPAF2, SPR, ASMTL-AS1, PTK2B, NOS3, BTN2A2, AICDA, PRKAR1B, SIRT3, MYO10, BAG4, ERBB3, CRKL, NALF2, APOOL, ENPP1, CASQ1, PNP, CD4,
CARMIL1, CYSLTR2, AP1G2, MIR9-1HG, RASSF8, REG1CP, ACTL8, ATP5F1D, BAIAP2L2, ATP11A, PODNL1, CCNC, MFF, MINDY2, DYRK2, ZC3H7B, H2BC4, TMCO1, HFE, ACOX3, FN1, KIF5C, SEC13, ACACB, P4HA2,
NPAS1, CDC25B, CSTF2T, ALDH3A2, OXA1L, CCKAR, WASHC3, DECR1, COL2A1, IFNA2, C6orf62, ACTG1, NR4A1, BRS3, CDADC1, FRY, ARSD, RMC1, NR1H2, INKA2, CCND2, DIPK2B, DCT, DDAH2, OGFRL1,
RAD50, KIF2C, FEZ2, PTPRF, TASL, KRT84, CD6, SPAG7, JPT2, GYG2, NUP160, A4GALT, COQ8A, AOC1, LOXL3, ELAVL1, DGCR8, AMDHD2, FAM182B, CDC14B, AKR1B1, CLDN7, TIMP2, PPP1CC, FAM53C,
SZRD1, ABCG4, CLCNKB, GALNS, DHRS7, AAK1, HLA-DOA, FAM174C, PWP1, CALCB, TMEM97, ANXA2, CCL25, GUF1, DSN1, KRIT1, CDV3, EZH2, LRPAP1, ATP6V0A2, HTATSF1, EVI5, CPS1, TAF1A, P4HTM,
GATA4, KCND2, CHML, ARID1A, EI24, CCHCR1, MPC2, ITCH, CEP104, AOX1, NPAS2, GABRB2, HS2ST1, ADGRL4, GPR22, ZNF589, DCAF11, HNF4G, CDK4, ABCA6, VGLL4, CRBN, EYA1, CALB2, ARIH1,
GMDS, AQP1, NNT, ATP5PF, HOMER2, HIGD1A, GOLGA2, CAV1, DUSP3, NOX1, SFN, CSNK1G1, CPB2, KIF20A, GTF2E2, FGA, ATP2C1, ARID5B, CAV2, HEMK1, TAF6, ATP6V1D, TWF2, CSNK2A1, ITGA2B,
ABCA5, CALU, RAB3GAP2, CLN8, ANGPTL2, ARL4D, SYK, AKT1, DCTN4, CERS4, CENPF, CASP6, CHMP4A, ANKRD10, SMARCC1, GABRB3, IQGAP1, UGCG, CXCR3, CPT1A, SLC35A1, SMIM8, OPLAH, PCK2, ARFRP1,
AGK, CSF3R, JUN, VAT1, C1orf116, CDK13, TFAP2A, CUL4A, GUCY1B1, FAM184A, UBQLN2, LOXL1, COMT, BTD, EDA, ODR4, DAP, LHCGR, ATP1A1, BEX4, CBR3, DYSF, ELF5, ARG2, CHCHD7,
GUCY1B2, HLA-DRA, NABP1, PLCB3, PRRC2C, GRM8, ATG12

Down-regulated or lower (109):
- IFRD2 (interferon related developmental regulator 2)
- SPDL1 (spindle apparatus coiled-coil protein 1)
- HFE (homeostatic iron regulator)
- TCAF1 (TRPM8 channel associated factor 1)
- SNHG20 (small nucleolar RNA host gene 20)
- PLEKHH3 (pleckstrin homology, MyTH4 and FERM domain containing H3)
- FAM135A (family with sequence similarity 135 member A)
- NPRL3 (NPR3 like, GATOR1 complex subunit)
- NUP133 (nucleoporin 133)
- TMEM258 (transmembrane protein 258)
- CDKL2 (cyclin dependent kinase like 2)
- CDC16 (cell division cycle 16)
- COPS2 (COP9 signalosome subunit 2)
- H2BC8 (H2B clustered histone 8)
- ADO (2-aminoethanethiol dioxygenase)
- HINT1 (histidine triad nucleotide binding protein 1)
- NCKAP1 (NCK associated protein 1)
- CYP3A4 (cytochrome P450 family 3 subfamily A member 4)
- LILRB2 (leukocyte immunoglobulin like receptor B2)
- SNCA (synuclein alpha)
- CDHR1 (cadherin related family member 1)
- FBXL6 (F-box and leucine rich repeat protein 6)
- MMP1 (matrix metallopeptidase 1)
- CRY2 (cryptochrome circadian regulator 2)
- RADX (RPA1 related single stranded DNA binding protein, X-linked)
- ASB8 (ankyrin repeat and SOCS box containing 8)
- HSPH1 (heat shock protein family H (Hsp110) member 1)
- NRXN2 (neurexin 2)
- BCL6 (BCL6 transcription repressor)
- TSC22D3 (TSC22 domain family member 3)
- CALR (calreticulin)
- RRP8 (ribosomal RNA processing 8)
- ATRX (ATRX chromatin remodeler)
- ATP8B2 (ATPase phospholipid transporting 8B2)
- STXBP2 (syntaxin binding protein 2)
- FIS1 (fission, mitochondrial 1)
- CEACAM6 (CEA cell adhesion molecule 6)
- CDKL3 (cyclin dependent kinase like 3)
- MNAT1 (MNAT1 component of CDK activating kinase)
- ALAS1 (5'-aminolevulinate synthase 1)
- TIMCC (TIM double twin CX3C motif chaperone)
- ZNHIT6 (zinc finger HIT-type containing 6)
- ATXN3 (ataxin 3)
- PDE4DIP (phosphodiesterase 4D interacting protein)
- EML3 (EMAP like 3)
- ADCY1 (adenylate cyclase 1)
- CALCRL (calcitonin receptor like receptor)
- STIMATE (STIM activating enhancer)
- DIAPH1 (diaphanous related formin 1)
- TAPBPL (TAP binding protein like)
- ELP6 (elongator acetyltransferase complex subunit 6)
- RBM48 (RNA binding motif protein 48)
- CANT1 (calcium activated nucleotidase 1)
- DECR2 (2,4-dienoyl-CoA reductase 2)
- CPSF7 (cleavage and polyadenylation specific factor 7)
- GPD2 (glycerol-3-phosphate dehydrogenase 2)
- CRYBB1 (crystallin beta B1)
- ATP6V0E1 (ATPase H+ transporting V0 subunit e1)
- CENPC (centromere protein C)
- CAMK2B (calcium/calmodulin dependent protein kinase II beta)
- ERAL1 (Era like 12S mitochondrial rRNA chaperone 1)
- MELK (maternal embryonic leucine zipper kinase)
- CHIC2 (cysteine rich hydrophobic domain 2)
- DMAC2 (distal membrane arm assembly component 2)
- AMT (aminomethyltransferase)
- TMEM74B (transmembrane protein 74B)
- CFAP410 (cilia and flagella associated protein 410)
- GRM4 (glutamate metabotropic receptor 4)
- RBM15B (RNA binding motif protein 15B)
- BIRC3 (baculoviral IAP repeat containing 3)
- ADH5 (alcohol dehydrogenase 5 (class III), chi polypeptide)
- EVA1B (eva-1 homolog B)
- GAPDH (glyceraldehyde-3-phosphate dehydrogenase)
- ATP6V0A1 (ATPase H+ transporting V0 subunit a1)
- CEP97 (centrosomal protein 97)
- MVB12B (multivesicular body subunit 12B)
- PPP1R3A (protein phosphatase 1 regulatory subunit 3A)
- ADD3 (adducin 3)
- MARS1 (methionyl-tRNA synthetase 1)
- CR2 (complement C3d receptor 2)
- SHTN1 (shootin 1)
- CCDC144A (coiled-coil domain containing 144A)
- SOS2 (SOS Ras/Rho guanine nucleotide exchange factor 2)
- FRMPD4 (FERM and PDZ domain containing 4)
- VCAN (versican)
- C5 (complement C5)
- AJAP1 (adherens junctions associated protein 1)
- AKAP10 (A-kinase anchoring protein 10)
- ISG20 (interferon stimulated exonuclease gene 20)
- CALM1 (calmodulin 1)
- KIT (KIT proto-oncogene, receptor tyrosine kinase)
- CLTCL1 (clathrin heavy chain like 1)
- DIO3 (iodothyronine deiodinase 3)
- IQGAP1 (IQ motif containing GTPase activating protein 1)
- AKAP1 (A-kinase anchoring protein 1)
- FLJ11292
- CHRNG (cholinergic receptor nicotinic gamma subunit)
- ADORA3 (adenosine A3 receptor)
- AMZ2 (archaelysin family metallopeptidase 2)
- DUSP26 (dual specificity phosphatase 26)
- HILPDA (hypoxia inducible lipid droplet associated)
- RNMT (RNA guanine-7 methyltransferase)
- CRYZ (crystallin zeta)
- CYBB (cytochrome b-245 beta chain)
- FERMT2 (FERM domain containing kindlin 2)
- KNG1 (kininogen 1)
- PLS1 (plastin 1)
- CDH6 (cadherin 6)
- CNPY2 (canopy FGF signaling regulator 2)

Set: CPC016 SKB 24H-anisomycin-10.0
